Organism: Homo sapiens
Source: DSigDB
Evidence: expression signature from Connectivity Map microarrays

Up in MCF7 cells (2):
- SLC2A10 (solute carrier family 2 member 10)
- ABCG1 (ATP binding cassette subfamily G member 1)

Down in PC3 cells (2):
- CALR (calreticulin)
- HAS2 (hyaluronan synthase 2)

Compound: monastrol
